# Markers Of Caudal Group Of Intralaminar Nuclei In Dorsal Thalamus PMID22996553

Organism: Mus musculus
Source: Enrichr library HDSigDB Mouse 2021
Set type: gene signatures collected for Huntington's disease research
Resource: https://www.hdinhd.org/

Genes (50):
Myh2, Tmem132d, Tmem132c, Cacna2d3, Pcdh11x, Cbln1, Dkk2, Qrfpr, Gpr83, Myh13, Gpr26, Inhba, Serpini1, Prkcq, Cyp24a1, Shf, Pkd2l1, Cplx2, Greb1l, Fzd5, Dcc, Cyp2s1, Zap70, Ctxn3, Igfbp3,
Col6a5, Nmu, Rgs4, Hcn1, Lmo1, Cdh13, Tpbg, Ccdc88c, Grb14, Rspo1, Chrm5, Samd11, Cbln4, Kcng3, Dcbld1, Olfm2, Tcim, Pcdh20, Itga8, Fzd8, Pdcd1, Asic2, Rprm, Cdh9, Tll1

Study: PMID:22996553
